Organism: Rattus norvegicus
Source: Enrichr library DrugMatrix
Set type: genes differentially expressed in rat or human cells and tissues after a compound
Resource: https://ntp.niehs.nih.gov/drugmatrix/

Up-regulated or higher (311):
Bkgd, Rmdn3, Dpyd, CES5, Usp5, Smim7, Rpl10, Sub1, Rab11a, Ola1, Mrpl9, Cebpa, Cycs, Hspe1, Hspa8, Dennd5a, Tmed2, Npepl1, Phb2, Tnfrsf9, Rpl12, Degs1, Slc40a1, Asgr2, Ipo7,
Lrp11, Pnrc1, Rnf139, Copz2, Itpa, Tbca, Hspb8, Acadl, Calm2, Vegfa, Gars1, Cops4, Ftcd, Mrps33, Cisd1, Naxd, Lamp1, Nek6, Isyna1, RGD1561181, Rheb, Akr1c14, Gdi2, Rpl10a, Psma1,
Rps15, Hprt1, Atp5mc3, Cd302, Apoa5, Bsg, Psmc1, Spcs3, Reep6, Rnf5, Ubqln1, Eef2, Tubb4b, Auh, Mif, Mbl1, Cdo1, Apoa1, Psma4, Psma6, Tomm22, Maob, Cth, Cyp2c6, Acsl4,
Pemt, Mal2, Nipsnap3a, Glyatl2, Timm13, Mrpl17, Bri3, Dusp3, Eif5, Ctbp1, Ppa1, Nek7, Slc37a4, Gamt, Scp2, Stradb, Eif4a1, Cyp3a23-3a1, Sds, Npc2, Psmc4, Decr1, Immt, Ebpl, Kansl1l,
Adh1c, Cyp3a18, Gclm, Cp, Kgd4, Manba, Actl6a, Eif2s1, Ndel1, Rnf128, Use1, Nipsnap1, Ephx1, Dhtkd1, Ammecr1l, Ethe1, Acaa1b, Tmem50a, G3bp2, Abcb11, Afg3l2, Chka, Acsm2, Selenow, Ak3,
Arl8b, Golga7, Vps29, Npm1, Nit2, Shmt2, Ncln, Wbp2, Polr2g, Atp6ap2, Cyb5a, Sc5d, Prkar2a, Rack1, Fam98a, Ndufb8, Rpl39, Atp1b1, Vdac3, Cmpk1, Psmb3, Cyp3a9, Etf1, Ccdc47, Ces1e,
Vps25, Slc2a2, Fmo5, Tmed9, Ppm1a, Tspan12, RGD1564906, Hikeshi, Hsd17b2, Crem, Sccpdh, Sephs2, Acy1, Cstb, Bpnt1, Havcr1, Haao, Cavin3, Srsf5, Calm3, Camk1, Sft2d2, Ptgr1, Snx3, Creg1,
Mgst1, Prelid1, UGT1A6, Prodh2, Mrps12, Cyp2c22, Tsku, Mrps23, Gstm1, Uqcrc2, Psmb7, Mrfap1, Akr7a3, Ndufa10l1, Ctsf, Anxa5, Klkb1, Rnasek, Abcb6, Osgin1, C1qbp, Hypk, Ppp1cb, Adi1, Ccl6,
Pnpla2, Ywhah, Cmc1, Ptcd3, Pfkfb1, Ppp3r1, Srsf11, Acaca, Rnf7, Sec11a, Ube2b, Ciapin1, Plin3, Med25, Akr1d1, Stt3b, Bckdhb, Rpsa, Adtrp, Psme2, Uox, Gstt3, Ephx2, Myh9, Pon1,
Abcc2, Fem1b, Nedd8, C18h18orf32, Pfdn1, Apoc1, Nr1h4, Rexo2, Pawr, Ei24, Dnaja2, Cert1, Atp5pb, Emc3, Osbpl9, Nsun2, Ubl3, Cidea, Pnrc2, Tcp1, Cpt2, Rps10, Ugt2b15, Dlat, Gsta2,
Ndufb11, Psmc2, Lmcd1, Enpep, Dram2, Hmox1, Gda, Ttc1, S100a16, Orm1, Hhex, Selenof, Fgf9, Acox2, P4hb, Sod2, Tpm4, Hadh, Dynll2, Serpina10, Pbld1, Mxd4, Nudt4, Prdx1, Mtch2,
Grpel1, Prdx2, Ndufa5, Vdac2, Txn1, Tbce, Pdlim1, Trappc6a, Fkbp1a, Xylb, Plbd2, Timm23, Ugdh, Acadvl, Inmt, Ssr2, Acad8, Psme1, Serpina3n, Rps19, Pgrmc1, Rps6, Pgam1, Zdhhc16, Apoa2,
Babam2, Ahcy, Tmed7, Pck1, Sult2a1, Cd99l2, Hnrnpk, Slc38a2, Dhrs1, Mrpl16, Tfrc

Down-regulated or lower (289):
A2m Aadat Abcc6 Abhd2 Acadm Acat1 Acly Acsl1 Acta2 Adhfe1 Adipor2 Adora3 Adra2b Akr1a1 Alad Alas2 Alb Aldh3a2 Aldh6a1 Amacr Amfr Anapc2 Ang Apcs Apoe
As3mt Asgr1 Atp5f1a Atp5f1c Atp5mf Avpr1a Bach1 Banf1 Btg2 C1s C3 C4bpa C4bpb C9 Ca3 Capn15 Cdh1 Cela1 Ces1c Cfi Chpt1 Chst10 Cideb Cisd3 Clec4f
Clpx Clta Clu Col18a1 Copz1 Cox5a Cox7b Cpb2 Cpt1a Crot Csad Csrp1 Ctsc Cxcl12 Cxxc5 Cyp1a2 Cyp2a2 Cyp2c11 Cyp2e1 Cyp4f6 Cyp51 Dapk1 Dcxr Depp1 Dexi
Dgat2 Dnajc3 Dstn Dusp2 Ebp Echs1 Eci3 Eef1b2 Ehhadh Enpp1 Enpp3 Etfb F10 Faap24 Fabp1 Fabp7 Fads1 Fads2 Fah Fahd1 Fam120a Fam162a Fasn Fbp1 Fcgrt
Fcna Fetub Fgb Fth1 G0s2 G6pc1 Gabarap Gbe1 Gc Gcgr Gckr Ghdc Gjb1 Gk Glod5 Gls2 Glul Gnmt Grhpr Gucy1b2 Guk1 H1f0 Hacl1 Hadhb Hao2
Hibadh Hmga2 Hrg Hsbp1 Hsd17b10 Hsd17b12 Hsd17b6 HSD3B Hspa5 Ibsp Icam1 Id2 Ifrd1 Inhbe Insig2 Ip6k1 Isca2 Itih3 Itih4 Jchain Kank1 Kcna2 Kdelr1 Pnp Kmo
Lamp2 Lcat Ldha Ldhal1 Lipc Lman1 LOC120102456 LOC685548 Lrp1 Macrod1 Mag Manf Map2k5 Mgat3 Mpc1 Mrpl27 Mrpl30 Mrpl41 Mrps5 Msrb1 Mtarc1 Napa Ndufa3 Ndufb10 Ndufb7
Ndufs2 Ndufs7 Ndufv2 Nlgn2 Nme2 Nop10 Notch2 Nptxr Nrep Nsdhl Oaf Orai1 Os9 Pabir1 Pacc1 Pah Papss2 Pdia3 Pdia5 Pecr Pgap6 Pgk1 Phlda3 Pklr Plg
Plpp3 Pmvk Pc Pon2 Popdc2 Ppcs Ppdpf Ppp1r3c Ppp4r3a Prkd3 Prodh1 Prph Psmb4 Ptpn11 Pts Pxmp2 Rab6a Ran Rarres2 Rcl1 Rdh16 Retsat RGD1565157 Rida Rnase4
Rpl23 Rpl29 Rpl32 Rpl35a Rpl6 Rps17 Rps8 Sdc2 Sdhb Secisbp2l Selenop Serpina11 Serpina3c Serpina3m Serpind1 Serping1 Sert1 Slc10a1 Slc22a1 Slc22a18 Slc22a7 Slc25a10 Slc7a9 Slpi Smad5
Smpd1 Son Sparc Spp2 Sqor Srd5a1 Stac3 Stmn1 Stmp1 Sts Sult1a1 SULT1C1 Sult1e1 Sumo3 Syvn1 Tacr1 Tgoln2 Tm4sf4 Tmbim6 Tmem135 Tmem14c Tmem150a Tpt1 Tsc22d1 Tspan31
Tst Ttn Txnip Ugp2 Uqcrh Urah Urod Vkorc1 Vmp1 Vps51 Vtn Wfdc2 Ybx1 Zfp36l1

Gene list: 17-Methyltestosterone-2000 mg/kg in CMC-Rat-Liver-5d
